Gene list: JPH2
Species: Homo sapiens
Database: Harmonizome dataset CM4AI KOLF21J CRISPRi Gene Perturbation Atlas
Description: junctophilin 2. Junctional complexes between the plasma membrane and endoplasmic/sarcoplasmic reticulum are a common feature of all excitable cell types and mediate cross talk between cell surface and intracellular ion channels. The protein encoded by this gene is a component of junctional complexes and is composed of a C-terminal hydrophobic segment spanning the endoplasmic/sarcoplasmic reticulum membrane and a remaining cytoplasmic domain that shows specific affinity for the plasma membrane. This gene is a member of the junctophilin gene family. Alternative splicing has been observed at this locus and two variants encoding distinct isoforms are described. [provided by RefSeq, Jul 2008] (NCBI Entrez Gene Database, 57158)
Set type: gene perturbation
Association: gene-gene perturbation associations by differential expression of gene A following perturbation of gene B
Measurement: gene expression by RNA-seq

Increased expression (254):
NANOS3, OXT, DUSP9, FAM186B, MAGIX, TEKT2, SDSL, DRD5, SLC6A13, RFPL2, FBLN7, MFAP5, GH2, AQP4, ATP13A4, PSORS1C1, SYCP1, HSPB2, TRPC7, AMN, PHF24, PRSS22, ZNF804B, CHCT1, SMTNL1,
SDS, IDI2, TMOD4, ACADL, SGCG, OLIG3, ASB17, ALDH8A1, NRROS, RSPO3, IL23R, CSTL1, OR52A5, CD1D, CD163, CRYGN, TNNI1, SIRPB2, PDZD9, GJB4, LRRC55, SCNN1G, RPE65, SPAG8, KCNE2,
CPB2, LGALS4, MEIKIN, PLK5, BFSP2, LRRC63, NECTIN4, TSHZ1, LCN15, MYCT1, HCRTR2, IDUA, AIPL1, ASMT, GYS2, THRSP, EDDM3B, CAPS, LOC122526780, SPRR2A, PKD2L1, ASB9, CFC1, LITAFD, GATA3,
KL, ASZ1, COX8C, ZAR1L, SIM1, MYH1, SELP, SRARP, H2BC12L, RHEX, STPG3, TMEM225B, TEX46, DEFB131B, GARIN1A, MATCAP2, CCDC198, C7, MON1A, MEP1B, P2RY2, AKAP4, COL7A1, LILRA6, SLC6A2,
FGD2, COLEC10, MS4A4A, GPR55, SPMIP10, DNMT3L, VIT, EXOC3L1, EXOC3L4, KCNT1, SCN7A, RNF113B, SIM2, CD79A, KCNG2, CHRD, EDAR, SLC46A3, VNN2, GML, ONECUT3, TCF21, NTSR2, SRPK3, CYP26B1,
COL6A5, CARD9, EGR2, C20orf144, SAMD5, CARNS1, MT1A, MTPN, FGR, IL40, IRGM, ZBP1, KCNA6, QNG1, TCEA3, CYP8B1, C2orf66, MAMDC4, PLET1, KCNF1, SPATA3, CDH10, LRRC43, FNDC9, MAMLD1,
PCDHGB1, TF, ZC3H12D, CASQ2, EVI2A, SHBG, TCN1, TMEM88, GGN, SLC36A2, ANXA8, ASCL2, NLRP11, CACNG3, GPD1, PASD1, ISL1, GHRH, SSX4, CTSF, SLCO1C1, PRTN3, DAW1, HSD11B1, BPIFC,
NKX6-1, MSMP, CIB3, SLX1B, SERPINB2, NT5C1B, DLX3, SRRM5, CACNA1F, GGACT, DHRS2, NLRP1, KIN, POPDC1, EIF3I, MKLN1, DLG1, PSRC1, GTF2F1, ECE2, NPIPA2, PTCH1, TBC1D15, CSNK1A1, ETFRF1,
MTERF2, CRYZL1, CCDC152, BAZ2B, SLC22A5, NDUFS3, CDH8, NECTIN1, INTS11, CHRNA6, CARD18, EXTL1, CD83, MTBP, NYNRIN, TMSB15C, ATAD5, SPDYE6, RPL6, GLOD4, DUSP18, B3GALNT2, RGS10, PSMA7, ARL4A,
TBC1D2B, CASS4, MAPK8IP2, BTNL9, ARIH1, HIRA, DPP3, PDK1, NXN, ZNF501, ERCC3, NOSTRIN, PPIC, FGF11, ACAP2, ATRNL1, FREM1, TOM1L1, FAM120B, GEMIN5, NDUFA5, VRK1, PAQR4, CXCL3, CRTC3,
ANOS1, MSS51, PGM1, NUF2

Decreased expression (122):
WSCD2, GPX2, TIGD2, CHRNB2, PARP12, KCND3, LAYN, CALCR, KCNQ4, TSLP, TNFRSF6B, MRPL53, MTTP, SLC16A8, NOXRED1, MANSC4, CSPG4, GYPE, IFI16, TLDC2, LPAR5, ADIRF, FAM221B, RNF222, C1orf202,
TPPP2, NPFF, ZNF221, CDH22, TMEM255A, ABLIM3, C11orf42, PCSK1, CALR3, ZNF492, LRRK2, CYP2E1, PCDH12, SHISA8, NOX3, SLC16A12, ASPM, SERTAD1, CCT5, HSPBAP1, TOP2B, SLC25A12, MAGEL2, ACAT2, AJAP1,
FAIM, TTI2, PIGK, SUPT3H, COL6A6, SPDYE16, LONRF2, SLC5A5, TTC29, TMEM126A, RPAIN, TM9SF2, LMNB1, MTREX, CEP43, LAMA2, ZNF626, EHMT2, CLPSL1, SAMD10, YARS1, SUSD5, EPHA4, ZFP91, MYO1B,
CA12, BAZ2A, KLF15, DRC8, AHR, LTC4S, LRMDA, NPIPA6, LIN37, SELENOF, DECR2, WTAP, ARRDC4, GNG11, FMNL2, BTBD10, GLRA2, PHLDB3, SMIM26, USP45, RPAP2, NID1, COMMD10, TRAP1, TRPM3,
NBPF1, PHOSPHO2-KLHL23, PRMT3, CDYL2, BICC1, WNT9A, FOXB1, MYORG, IFI27, STAT5A, DEPDC4, PIK3C3, VEZF1, ZNF813, IQCB1, BPGM, COLEC12, CHMP2A, RIMOC1, DIS3L2, DNAAF5, ATG4D
